Gene set: AE-71-VB70_0.1uM
Species: Homo sapiens
Database: Harmonizome dataset NIBR DRUG-seq U2OS MoA Box Gene Expression Profiles
Description: Dose=0.1uM, Dipyridamole, Phosphodiesterase III Inhibitors;Adenosine Transporter Inhibitor;Phosphodiesterase V (PDE5A) Inhibitors targeting ADA, SLC29A1, SLC29A2, PDE2A, PDE5A, ENPP6 (Novartis, 3108)
Link: https://pubchem.ncbi.nlm.nih.gov/compound/3108
Set type: drug perturbation
Association: gene-drug perturbation associations by differential expression of gene following drug perturbation
Measurement: gene expression by RNA-seq

Increased expression (7):
- RHOG (ras homolog family member G)
- LBHD1 (LBH domain containing 1)
- GAPDH (glyceraldehyde-3-phosphate dehydrogenase)
- PHPT1 (phosphohistidine phosphatase 1)
- MRPL24 (mitochondrial ribosomal protein L24)
- RRP9 (ribosomal RNA processing 9, U3 small nucleolar RNA binding protein)
- CD300LB (CD300 molecule like family member b)

Decreased expression (2):
ZSCAN9, ARPC1B
